Gene list: SARS-CoV MA15_Day2-PFU-10^3_None_GSE33266
Species: Homo sapiens
Database: Harmonizome dataset GEO Signatures of Differentially Expressed Genes for Viral Infections
Study: GSE33266
Link: http://www.ncbi.nlm.nih.gov/geo/query/acc.cgi?acc=GSE33266
Set type: virus perturbation
Association: gene-virus associations by differential expression of gene following viral infection
Measurement: gene expression by microarray

Increased expression (300):
NR1D1 MAP3K20 MRPS11 HSPA8 ZNF615 RPA1 MRPL33 ARL6 PEX2 FMNL2 NSG2 TBR1 TOX2 NLRP6 CA5B PSMA6 IRAG2 DLGAP1 ACO1 ANXA13 EPHX2 DNAJC6 ALPK2 TMUB1 NUP205
CXCL17 SLFN12L ANKFY1 PPIE SSRP1 CBFB PDP2 UBE2A ABCA4 TAFA5 SPMIP5 NQO1 MMP8 PABIR2 MED18 HAUS8 UBE2D1 THUMPD2 PREPL CHCHD2 GPR180 PSTPIP1 WT1 ADA2 TRAF3
CSTB SCNN1B LOC100129831 PSMA4 MRPS25 GGPS1 SLC32A1 VSIG4 PKM CLCN6 PTGER4 TTC21A NCAN PGAM5 FBF1 NXPH1 RPL3L UNC5CL TXNDC2 ZNF440 TRAFD1 DRC2 COCH KRT38 BRIP1
GZMK PRRC1 MRE11 COL25A1 SACK1H RASSF7 RFLNA PCK1 ATF2 HDIP1 TMEM140 DTX2 DNAJC19 HACL2 WWC1 NCOA5 RGL2 OTUD6B S100A3 SLC1A4 BIK PPP1R9A SERPINB2 CASP3 FAP
ZNF597 ZBED3 BTK EOMES CPLANE2 TNRC18 GALE RSAD2 PLD2 NFU1 IFT46 IL6 ALKBH1 L3MBTL4 CREB3 SSX2 SLC66A1LP MGC16275 RAPGEF5 OR11L1 NOX4 MRPL15 STAT1 TSC22D1 DDX18
EIF4G1 GSTK1 CDK5R2 YY1 OBSCN LAMA4 PIN1P1 SIDT2 SMG7 BPI ILF3 ZNF503 AGRP GLRX5 SMAD6 PSAT1 ANAPC15 SENP5 HERC6 SRPX2 ACSL1 HUWE1 SLAMF6 TRIAP1 POLD1
ITFG2 CZIB IMPG2 VSIG10 ABCF2 CTXN2 HOXB13 MED30 METTL14 CHPF CPLX1 PTPRG APOE CCL20 BMP5 CCDC187 COG3 CNNM1 CAMTA1 NCOA7 LIAT1 NPTX2 FLJ33534 IGHD BAG3
LIMS2 FRS2 SIX2 PRDX2 EZR STK11IP FCGBP DERA FCGR2B NFE2 TNFRSF1B ELMO1 SLC29A4 CEL CLEC4D CCDC137 LEPROTL1 POLB ING4 RPUSD4 EDEM1 PLIN3 KCNN4 TNFRSF9 NAV1
VPS36 RPL37A ERLEC1 UROS ERAP1 TP53BP1 FAM25C UGT1A8 LOXL1 SHC3 ADAD2 LY6K PDXP CSTA FAM117A SHTN1 C9orf78 MAML1 AUP1 COPE ZNF683 AP3M1 TCN2 ADAM7 DCN
PSG11 ALDH1L1-AS2 FPR1 PABPC1 LSM6 VPS54 ANKRD12 ENTPD1 CRK MAD1L1 MYCBP PEX14 ARSI TRPM1 ETF1 UROD NEFL SLC9A9 ATXN10 CLASP1 PSME3IP1 HSPD1 IGKC IFI16 ZG16
NUDCD2 CLDN12 ELAVL4 PTK2B DUSP19 SCRN3 SCPEP1 GNG12 C1orf167 LYLDT1 PPHLN1 PI4KA LHFPL6 STK25 USP26 DYNLT1 ABCB6 MYBL2 USB1 CPSF7 BCDIN3D DYSF NPM3 FAM199X HSD17B10
GNAI2 IMP4 HAPLN1 MRM2 SEC23A TM4SF1 VPS37C BROX CHD1L IFI44 ITGA9 MRPL39 PLCD1 GFPT2 PPA1 SLC25A27 SIGLEC10 MTSS1 PRP4K CSNK2A1 ESYT3 CASP7 LRPAP1 CCDC40 C5orf34

Decreased expression (300):
FSD1, OR51B6, TNP1, CES5A, AGXT, FHL2, CCDC182, H1-6, GABPB1, COQ6, SEPTIN4, LUZP2, TNFSF9, SELENOH, TMC4, LYRM1, ERVV-1, SREK1IP1, PPP2R2B, CRABP2, GPR33, FAM13C, HES2, DLG4, MN1,
HES6, APTX, SUGT1P3, ISLR2, STYXL1, COMMD3, ATP5F1C, ATP6AP1L, KCNN3, MTF1, ALDH1L2, CA13, PTGS1, SLC35B2, CA12, ARID1B, ZNF689, PPP1R3E, KRTCAP2, NWD1, BCL2L14, TBX5-AS1, ADGRA1, PRPF38A, ADAMTS20,
PHLDB1, CERK, BLNK, SIGLEC12, UBE2R2, TMEM59L, METTL4, ISL1, EIF2B1, PDCD1LG2, FCMR, MTX1, CDK11B, NME6, COQ10B, KCNIP2, CLIP2, SIGLEC6, TRDN, GADD45G, LRMDA, WAC, SORL1, NGEF, SCP2,
METAP1, EIF1, ERN1, SLC35B1, BYSL, PLA2G4A, STAG1, MIDEAS, GPR143, DENR, KIAA1191, RFX7, MRPL51, CASTOR3P, IGSF11, TMEM52, GSTT1, VDAC1, UBE2L6, CPNE7, MAGEA3, SEMA3G, ATP7A, CEP15, METAP1D,
EPB41, MTMR10, RNF157, ADIPOR2, DCAF4L2, BRMS1, LDLRAP1, TRMT6, SPIC, SPIN4, LRIG1, DHRS4, ATG2A, CIMIP2A, POMGNT1, LRP6, SEC23IP, MIR646HG, SULT1A2, HYCC1, HNRNPA3, ZNF260, ARL6IP4, SETD3, SRSF7,
CCDC136, CNGA1, TMTC4, KCTD17, TUBB2A, LBX2, TAF7, CRTAM, NAGLU, DNMT3A, NAT10, EBF3, PDIA3, ERP27, TOMM20L, H4C14, ANXA2P3, SNCB, SPRR2G, AANAT, CTLA4, TLE2, BMPR1B, CNOT6, MED6,
KLRK1, DCLK1, DUXAP10, TMEM229B, NUDT22, SLC44A1, STK4, UBXN11, HPGD, ZNF343, CYREN, ZNF382, RIPOR2, TMEM229A, PRAMEF12, PATL2, PAK4, USF1, PIK3R2, CYP46A1, CCDC38, C3, DYM, TNRC6A, TBC1D5,
CCN3, OR2T1, TPGS2, DDO, EMILIN3, PRR29, SPEF2, FOXR2, ZFAND4, ANKRD13A, PERP, CALR, SLAIN2, UQCR11, CTRC, KCNC3, C22orf39, DDC, TMEM89, QNG1, NLRP7, RP1, TPM1, SLC38A11, MPI,
COA5, PNMT, TSC1, CCDC62, C1GALT1C1, FBXO46, CREBBP, WNT7A, LCE1A, SYTL5, QPCTL, WARS2, SRM, CDK17, FABP3, LOC100505622, ZNF610, ARID3A, GRIA4, RNF111, JOSD2, SBNO2, TIMELESS, CCNG1, NECTIN1,
TGM1, MAML3, DNAJB2, NDUFAF5, ACP6, PSME1, ANK2, ADSL, PPP1R16B, IRX6, RAPGEF4, CNNM2, OAZ2, CCR2, RNF217, SLC35C1, C10orf105, CTDSP2, SYAP1, FGF3, GSTA4, ZNF821, TLR8, SMPD1, CLEC11A,
MRPS22, TUBA3E, TCERG1L, OR6S1, SLC25A26, RNASE11, POLR2D, KRTAP3-1, USP32, CASKIN2, GPR179, HDLBP, KHSRP, YWHAH, CHST8, USP16, C6orf62, SCGB3A2, NR1D2, SLC39A4, OR51B4, MRPL20, MEG3, ZCCHC18, ARHGAP32,
APOC4, PLEKHA8, KIF22, EIF4E3, S100P, TUBG2, C15orf40, TAGLN, CUL3, TMIGD1, OR2A12, RCN3, TIPARP, DUOXA1, GDF9, EMP1, BCL7B, ADAM3A, PIGG, PSMD1, PDE6D, NEU4, OTUD7A, OR1I1, SLC12A2
